Existence Human-Virus Chimeric Generated GSE128519 1
Mus musculus, Enrichr library RNAseq Automatic GEO Signatures Mouse

Study: GSE128519
Set type: genes differentially expressed between conditions of a GEO RNA-seq study

Up-regulated or higher (250):
2210418O10Rik, 2610008E11Rik, 4930503L19Rik, A330044P14RIK, A930004D18Rik, Aasdh, AC149090.1, Ackr5, Adat1, Adgre5, Adrb1, Afap1l2, Ahnak2, Ahsa2, Amigo2, Arglu1, Arhgef15, Armcx1, AW146154, B3galt2, Banp, BC037034, Bglap3, Calcrl, Calhm2,
Caps2, Ccdc8, Ccnt2, Ceacam2, Cemip, Cep41, Cep68, Chordc1, Chrna5, Cldn34c1, Clec14a, Clec1a, Clec9a, Clk1, Clk2, Col12a1, Cpeb1, Crebzf, Cspp1, Cx3cr1, Cyp26b1, Dennd2b, Dgcr8, Epha4, Erdr1x,
Fam124a, Fam181b, Fam193b, Fgd4, Fgf11, Flrt3, Fn1, Foxf2, Fubp1, Gad1-ps, Gal3st4, Gata2, Gfra2, Gm10382, Gm10778, Gm10780, Gm11331, Gm12258, Gm12573, Gm13689, Gm13722, Gm14322, Gm14325, Gm14387, Gm14391,
Gm14399, Gm14443, Gm14654, Gm15459, Gm17131, Gm17132, Gm17334, Gm18301, GM21750, GM21833, GM21897, GM21962, Gm31663, Gm37515, Gm3755, Gm42669, Gm42718, Gm42785, Gm42927, Gm43960, Gm45038, Gm4631, Gm5141, Gm5316, Gm6710,
Gm8113, Golga1, Grk4, Gsg1l, H3c14, Haus8, Hhex, Hoxb5, Hspa1a, Hspa1b, Hspa8, Hsph1, Ice2, Invs, Kansl1l, Kcna2, Elk3, Kctd21, Kdm5d, Krit1, Lbh, Lrif1, Lrrtm2, Luc7l, Luc7l3,
Mapk11, Mcc, Meis1, Meis2, Meox2, Mgat4c, Mlh3, Mmachc, Mplkip, Mtrfr, Mtrr, Muc16, Myct1, Myzap, Nkd2, Nktr, Nr2f2, Nr5a2, Nrm, Ogt, Or2y7, Parp3, Pcdh18, Pcdhac2, Pcdhga11,
Pdgfb, Pdgfrb, Phf21b, Phkg1, Pkhd1l1, Pnisr, Pnoc, Prickle1, Prrx1, Ptp4a3, Pxdn, Rbm12b1, Rbm12b2, Rbm5, Rgs3, Rmnd1, Rnf144a, Rsrp1, Rtp3, Runx1t1, Senp8, Serpinh1, Sfi1, Shisa2, Slfn4,
Snapc3, Snhg11, Sox17, Sox18, Sox4, Spaca6, Srek1, Stat2, Tardbp, Tbx2, Tcf21, Tet1, Tgfb2, Tia1, Tmeff1, Tnfsf10, Tra2a, Traf5, Trhr, Trim34b, Trmt1l, Ttc14, Washc4, Xpo1, Yeats2,
Ypel4, Zbtb26, Zbtb40, Zfp1006, Zfp229, Zfp273, Zfp276, Zfp280d, Zfp322a, Zfp324, Zfp329, Zfp354a, Zfp366, Zfp397, Zfp40, Zfp455, Zfp458, Zfp493, Zfp503, Zfp532, Zfp60, Zfp619, Zfp638, Zfp697, Zfp709,
Zfp710, Zfp738, Zfp759, Zfp760, Zfp808, Zfp81, Zfp820, Zfp866, Zfp931, Zfp933, Zfp945, Zfp950, Zfp953, Zfp958, Zfp966, Zfp970, Zfp971, Zfp975, Zfp979, Zfp994, Zfta, Zkscan8, Zmym1, Zmym6, Zranb2

Down-regulated or lower (250):
Sertad1, Tiparp, Fga, Hk2, Klhl2, Prkch, Tatdn2, Acox2, Tmem252, Ttpa, Mideas, Hpx, Tubb6, Ipmk, Cd14, Apold1, B4galt1, Tnfrsf18, Gpr171, Crem, Spsb1, Csnk1d, Cytip, Cyth1, Depp1, Gab2,
Fosl2, Avpi1, H2-Eb1, Slc36a4, Icos, Fam117b, Rbm3, Cry2, Itpkb, Dennd11, Il6ra, Il1r2, Egln2, Bcl2l14, Rab11fip4, Cemip2, Acss1, Tnfrsf12a, Cdkn1a, Vldlr, Rhou, Ehf, Slc38a2, Itpk1, Ly6m,
Ffar4, H2bc15, Mbp, Ackr2, Adamts1, H2-DMb1, Ramp3, Ptpn1, RP24-560O24.2, Pdcd1, Ddx19b, Lrrc8a, Ighm, Haus2, Dusp5, Tpst2, Retnla, Prmt2ip, Mpzl2, Mocs1, Rnf125, Acsm3, Actg1, Tspan1, Kdm6b,
Pafah1b3, Akap12, Thbs1, Celsr2, Tmem87b, Nfkbia, Mt1, Dusp6, Gm8730, Gm38392, Itk, Vdr, Fzd1, Pigr, Psmb6, Clip2, Ifitm1, Sphk1, Flnc, 4930523C07Rik, Maff, Jchain, Hydin, Nfil3, Kcnh1,
Fbxo34, Cfap43, Ier3, Sik3, Rasd1, Ctla4, Serpine1, Pim3, Fkbp5, Tob2, H3c3, Muc5ac, Jaml, Atp1a1, Smim3, Ppp1r15a, Cd74, Adora2b, Pisd, Il1rl1, Ccdc162, Cd28, Ugt1a6a, H2-Aa, Trp53inp1,
Higd1a, Tsku, Rara, Slc25a13, Zfp516, Aamp, Fam110c, Ampd3, Sesn1, Ldha, Anxa11, Ninj1, Klf7, Spry4, Zswim4, Aff1, Limk1, Ranbp9, P2ry2, Dusp1, Dusp16, Eif6, Map2k3, Rpl11, Nr4a1,
Lpin1, Wdr72, Dnah2, Ptpn22, Gjb2, Tat, P2ry10, Bnip3, Ppp1r3b, Sgk1, Sema4c, Slc25a5, Abra, Traf6, Tmprss13, Plaur, Arid5a, Ndrg1, Bhlhe40, Ctla2b, Tbc1d8, Gpr146, Hdc, Celsr1, Ccr8,
Sox2, Tmem119, Crocc2, Cdcp1, Lmcd1, Rnf186, Il2rb, Tuba1c, Ddi2, Plat, Rassf2, Reg3g, Clic6, H2-Ea, Cyp2a5, Med16, Muc5b, Pde4b, Ccdc170, Pex11a, Sectm1b, Pnpla2, Klf13, Kcne4, Il12rb2,
Mt2, Elf3, Tmcc3, Rpl41, Slc7a1, Vps37b, Gsta4, Ccdc187, Muc4, Sdc4, Nek2, Slco1a5, Rps25, Galnt5, Arg2, Xirp1, Tmprss4, Wbp1l, Sik1, Wee1, Serpina3c, Lypd2, Adamts9, Def6, Per1,
Bcl2l11, Tbc1d22a, Rps28, Txnip, Rcan1, Rapgef5, Ddit4, Slc2a1, Cirbp, Doc2b, Trem1, Ccno, Rasip1, Dennd4a, Fcna, Inhbb, Errfi1, Cdc42ep4, Sack1e, Csrnp1, Slc7a5, Slc16a3, Entpd8, Lrrc23
